# azacyclonol-1520

Organism: Homo sapiens
Source: Harmonizome dataset CMAP Signatures of Differentially Expressed Genes for Small Molecules
Set type: small molecule perturbation
Association: gene-small molecule associations by differential expression of gene following small molecule perturbation
Measurement: gene expression by microarray

Increased expression (99):
- ADPRM (ADP-ribose/CDP-alcohol diphosphatase, manganese dependent)
- ARC (activity regulated cytoskeleton associated protein)
- AREG (amphiregulin)
- ATF3 (activating transcription factor 3)
- BCL3 (BCL3 transcription coactivator)
- BHLHE40 (basic helix-loop-helix family member e40)
- BRD2 (bromodomain containing 2)
- CCNL1 (cyclin L1)
- CHAC1 (ChaC glutathione specific gamma-glutamylcyclotransferase 1)
- CLK1 (CDC like kinase 1)
- CYP1A1 (cytochrome P450 family 1 subfamily A member 1)
- DDIT3 (DNA damage inducible transcript 3)
- DDIT4 (DNA damage inducible transcript 4)
- DLX2 (distal-less homeobox 2)
- DNAJB9 (DnaJ heat shock protein family (Hsp40) member B9)
- DUSP1 (dual specificity phosphatase 1)
- DUSP10 (dual specificity phosphatase 10)
- EFNA1 (ephrin A1)
- EGR1 (early growth response 1)
- EGR2 (early growth response 2)
- EGR3 (early growth response 3)
- EGR4 (early growth response 4)
- ETS2 (ETS proto-oncogene 2, transcription factor)
- FOS (Fos proto-oncogene, AP-1 transcription factor subunit)
- FOSB (FosB proto-oncogene, AP-1 transcription factor subunit)
- FOSL1 (FOS like 1, AP-1 transcription factor subunit)
- GADD45A (growth arrest and DNA damage inducible alpha)
- GADD45B (growth arrest and DNA damage inducible beta)
- GEM (GTP binding protein overexpressed in skeletal muscle)
- H1-2 (H1.2 linker histone, cluster member)
- H1-3 (H1.3 linker histone, cluster member)
- H2AC11 (H2A clustered histone 11)
- H2AC6 (H2A clustered histone 6)
- H2AC8 (H2A clustered histone 8)
- H2BC11 (H2B clustered histone 11)
- H2BC17 (H2B clustered histone 17)
- H2BC21 (H2B clustered histone 21)
- H2BC4 (H2B clustered histone 4)
- H2BC8 (H2B clustered histone 8)
- H3C2 (H3 clustered histone 2)
- H4C8 (H4 clustered histone 8)
- HBEGF (heparin binding EGF like growth factor)
- HERPUD1 (homocysteine inducible ER protein with ubiquitin like domain 1)
- ICAM1 (intercellular adhesion molecule 1)
- IER2 (immediate early response 2)
- IFIT1 (interferon induced protein with tetratricopeptide repeats 1)
- INHBE (inhibin subunit beta E)
- IRF1 (interferon regulatory factor 1)
- IRS2 (insulin receptor substrate 2)
- ISG20 (interferon stimulated exonuclease gene 20)
- ITGAM (integrin subunit alpha M)
- JUN (Jun proto-oncogene, AP-1 transcription factor subunit)
- JUNB (JunB proto-oncogene, AP-1 transcription factor subunit)
- KLF10 (KLF transcription factor 10)
- KLF2 (KLF transcription factor 2)
- KLF4 (KLF transcription factor 4)
- KLF6 (KLF transcription factor 6)
- KLHL24 (kelch like family member 24)
- LDLR (low density lipoprotein receptor)
- LPXN (leupaxin)
- MAFF (MAF bZIP transcription factor F)
- MT1F (metallothionein 1F)
- MT1H (metallothionein 1H)
- MT1HL1 (metallothionein 1H like 1)
- MT1X (metallothionein 1X)
- MT2A (metallothionein 2A)
- NEDD9 (neural precursor cell expressed, developmentally down-regulated 9)
- NFIL3 (nuclear factor, interleukin 3 regulated)
- NFKBIA (NFKB inhibitor alpha)
- NR4A1 (nuclear receptor subfamily 4 group A member 1)
- NR4A2 (nuclear receptor subfamily 4 group A member 2)
- NR4A3 (nuclear receptor subfamily 4 group A member 3)
- OASL (2'-5'-oligoadenylate synthetase like)
- PER1 (period circadian regulator 1)
- PHLDA1 (pleckstrin homology like domain family A member 1)
- PMAIP1 (phorbol-12-myristate-13-acetate-induced protein 1)
- PNRC1 (proline rich nuclear receptor coactivator 1)
- PPP1R15A (protein phosphatase 1 regulatory subunit 15A)
- RASSF1 (Ras association domain family member 1)
- RCAN1 (regulator of calcineurin 1)
- RELB (RELB proto-oncogene, NF-kB subunit)
- RGS2 (regulator of G protein signaling 2)
- RIGI (RNA sensor RIG-I)
- RND1 (Rho family GTPase 1)
- SAT1 (spermidine/spermine N1-acetyltransferase 1)
- SLC30A1 (solute carrier family 30 member 1)
- SLC7A11 (solute carrier family 7 member 11)
- SLC9A8 (solute carrier family 9 member A8)
- SRCAP (Snf2 related CREBBP activator protein)
- TENT5C (terminal nucleotidyltransferase 5C)
- TEX14 (testis expressed 14, intercellular bridge forming factor)
- TNF (tumor necrosis factor)
- TNFAIP3 (TNF alpha induced protein 3)
- TRIB1 (tribbles pseudokinase 1)
- TXNIP (thioredoxin interacting protein)
- VEGFA (vascular endothelial growth factor A)
- ZBTB10 (zinc finger and BTB domain containing 10)
- ZFP36 (ZFP36 zinc finger CCCH-type)
- ZNF79 (zinc finger protein 79)

Decreased expression (99):
A4GALT, ACSL4, AGPAT5, ANKRD2, APLP1, ART1, ATP10D, BMP4, CAPN15, CCDC121, CD302, CFD, CNR2, COL4A5, COX6A2, CRLF1, CROT, CUEDC1, DOC2A, DUSP13B, EMSY, ERN2, ETAA1, F2R, FAM30A,
FBXO4, FER, GABRB2, GAMT, GCHFR, GID4, GLI3, GSTCD, HMGB3P1, HOXA4, HOXA5, ITGA10, KCTD20, KDM5C, KIAA0232, LHX1, LONRF3, LRFN3, LYL1, LZTS3, MAPKBP1, MBOAT2, MCMBP, MTA2, MUC3A,
NAA80, NCS1, NPFFR1, NPTX1, OR2F1, PCDHA6, PCDHB3, PCYOX1, PDPR, PGGHG, PITPNM1, PLCXD1, PNPLA6, PROCR, PRR14L, PSME3IP1, PTPRU, PXMP4, RNF121, RSPH14, SAYSD1, SCAMP5, SCN1B, SCUBE2, SLC12A5,
SLC27A6, SLC38A10, SLC3A1, SMPDL3B, SPINK4, STEEP1, SULT4A1, TAF15, TBC1D2B, TCTN2, TESC, TMCC2, TMEM183A, TRAIP, TRAPPC14, URB2, YIF1B, YY2, ZBTB33, ZBTB44, ZNF205, ZNF248, ZNF484, ZNF76
